Organism: Homo sapiens
Source: CM4AI KOLF21J CRISPRi Gene Perturbation Atlas, Harmonizome

Up-regulated genes (211):
OOSP3, BSX, BOLA2B, LRRC63, DRC5, FABP9, TEKT5, LIPK, ZEB2, BMX, NPIPA8, TTBK1, SOS2, TATDN1, AMPD1, SH2D7, DNA2, H2BW1, DRC7, ELAVL4, SP100, SMIM22, ZNF556, C8orf89, PHF11,
GPR35, ZCCHC18, SERPINA11, STK17B, RPE65, PADI1, BPIFB1, SMIM23, PICALM, USP15, OSR1, GRM3, CBR3, LSM5, LOC124900192, FAM237B, TRPC7, NRN1, SERF1A, ESPNL, NPIPB5, KLF2, C1orf162, LY6H, DNAJB13,
FAM209B, TBX3, APOC2, LOC124901449, ERAS, LARGE2, STAU2, LGI1, FAM163A, ZNF253, CILK1, IFT70B, GPR85, LYZL4, SIX3, KCNA1, STAT1, FAM90A26, ICAM2, FFAR4, TNFSF15, NRGN, OR1G1, SERTM1, CLDN20,
DDN, LCLAT1, CNTF, CNTFR, H4C3, SLC7A11, SOCS3, NLRP14, PRMT2IP, AKR7A3, CRADD, MARCHF10, TNP1, SIM1, CHRM1, SLIRP, H2AC11, SPMAP2L, TMEM176B, MED8, RRAD, NOTO, MS4A18, RHOJ, CD3E,
SLC6A20, OR5P3, IFIT2, YEATS2, LOX, HHATL, SAMD15, RFX1, CD6, ITPKA, NOTCH4, TLR6, EFCAB3, UNC93A, SIRPB2, SLC2A5, RAMACL, TOMT, DLX6, ZNF225, DPPA3, CLCN1, CTXND1, THSD8, ZNF446,
EDA, PRR20G, GPAT2, RUBCN, SMCO3, PLIN1, CABCOCO1, C9orf43, CCDC125, CIMAP1B, SPEF2, RNF148, MIP, CHUK, HCRTR2, GRAP2, RNF222, CEMP1, DSPP, ACOT12, HNF1B, ADAT3, DOLPP1, NPIPB8, IMPG2,
HAS1, SPACA5, FDX2, OTUB1, MS4A2, GRAPL, FNDC8, LHX5, PCDH8, CCL27, EMCN, NPIPA9, USP40, GBP3, TRPM5, FADS6, THRA, SCEL, CYP4Z1, IDI2, EMP1, FRG2C, SPINT3, CCDC83, TEX12,
FOXP3, HHAT, GGT7, NAA20, MILR1, CES3, TPRN, CYYR1, CCDC200, FNDC5, TCF7L2, PELI1, ZNF132, SPON2, WFIKKN2, SERTM2, ADRA1B, NPPC, SLFN5, RMI2, PRDM16, NLRP11, DCLK2, PTGER3, FAM107A,
LAX1, AKR1B15, METTL23, IER3, SMOC1, TMEM94, TMEM31, CCL25, NLRP3, NKX2-4, TEX53

Silenced gene: ENTR1
